# AF-73-ON54_10uM

Organism: Homo sapiens
Source: Harmonizome dataset NIBR DRUG-seq U2OS MoA Box Gene Expression Profiles
Set type: drug perturbation
Association: gene-drug perturbation associations by differential expression of gene following drug perturbation
Measurement: gene expression by RNA-seq

Dose=10uM, Benazepril, Angiotensin-I Converting Enzyme (ACE) Inhibitors targeting ACE (Novartis, 5362124)

Increased expression (38):
- RPLP2 (ribosomal protein lateral stalk subunit P2)
- C19orf33 (chromosome 19 open reading frame 33)
- COX7C (cytochrome c oxidase subunit 7C)
- FAU (FAU ubiquitin like and ribosomal protein S30 fusion)
- APRT (adenine phosphoribosyltransferase)
- SSR4 (signal sequence receptor subunit 4)
- PSMB3 (proteasome 20S subunit beta 3)
- RPL18A (ribosomal protein L18a)
- NDUFA11 (NADH:ubiquinone oxidoreductase subunit A11)
- COX5B (cytochrome c oxidase subunit 5B)
- LGALS1 (galectin 1)
- CRYAB (crystallin alpha B)
- ROMO1 (reactive oxygen species modulator 1)
- KRT81 (keratin 81)
- GAPDH (glyceraldehyde-3-phosphate dehydrogenase)
- RPS15 (ribosomal protein S15)
- S100A9 (S100 calcium binding protein A9)
- S100A2 (S100 calcium binding protein A2)
- RPL37A (ribosomal protein L37a)
- COX8A (cytochrome c oxidase subunit 8A)
- MYL6 (myosin light chain 6)
- UQCR11 (ubiquinol-cytochrome c reductase, complex III subunit XI)
- S100A6 (S100 calcium binding protein A6)
- BOLA2B (bolA family member 2B)
- RPS21 (ribosomal protein S21)
- RPS29 (ribosomal protein S29)
- ATOX1 (antioxidant 1 copper chaperone)
- SNRPD2 (small nuclear ribonucleoprotein D2 polypeptide)
- POLR2L (RNA polymerase II, I and III subunit L)
- UBC (ubiquitin C)
- BLVRB (biliverdin reductase B)
- RPL38 (ribosomal protein L38)
- RPLP1 (ribosomal protein lateral stalk subunit P1)
- C12orf57 (chromosome 12 open reading frame 57)
- NDUFB10 (NADH:ubiquinone oxidoreductase subunit B10)
- RPS25 (ribosomal protein S25)
- RPL28 (ribosomal protein L28)
- RPS9 (ribosomal protein S9)

Decreased expression (13):
DHRS2, PKM, POLR3A, PPM1G, MEPCE, TUBB6, ESYT1, POTEF, HNRNPAB, FEN1, WRNIP1, LCOR, NCOA3

Link: https://pubchem.ncbi.nlm.nih.gov/compound/5362124
